Organism: Homo sapiens
Source: Enrichr library LINCS L1000 Chem Pert Consensus Sigs
Set type: genes differentially expressed after treatment with a drug or compound
Resource: https://maayanlab.cloud/sigcom-lincs/#/Download

Up-regulated or higher (248):
ERGIC3, TPSAB1, CYP4B1, LAMTOR3, TM9SF3, ERI2, GEMIN2, GATB, CDK2AP1, NFIB, DNAJA3, HTR2B, TNNI2, HEATR1, GSTM3, BAZ1A, IGF2BP3, RFC3, TYRP1, NDRG2, C1R, CA2, PTK7, PLBD1, MDK,
NXN, TEX30, DEGS1, IGFBP4, CYCS, HAT1, ZW10, FGFR3, ARMCX2, PLEKHA5, PRDX3, TSPAN6, HOXC10, MFAP2, SLC3A1, PTPN13, GRAMD1C, RSL1D1, HMGN1, ECI2, COL16A1, SERPINE2, SRPX, EMP3, FXYD2,
BAD, SPINK1, TTN, MYH10, BFAR, SEPHS2, BHMT, SMAD1, SERPINF1, VCAN, ENAH, CCL20, SPON2, ITGBL1, SRR, PPP2R3C, PTDSS1, GGTLC1, ANXA4, FAM149A, DLK1, EIF3E, TFRC, SHCBP1, OLFM1,
RPP14, TCEAL9, CNPY3, DEFB1, ALB, UGT2B28, RPS6KA3, SCML1, EPHA4, TOR1A, FGG, RIDA, YTHDF1, DSC1, PPIH, GRB14, ABCC4, BEX3, LOX, TFPI, BPHL, PLA1A, DCAF10, CCNG1, LGALS2,
BBOX1, SRRD, EI24, PCCA, NPTX2, NUAK1, PRAME, HMGN5, LSM6, THBS4, SPRY1, VDAC3, SGK1, CFI, PPP1R1A, FOLR1, TNNC1, NUCKS1, KLHL27, GALNT11, GDF15, MYOZ2, THY1, PRKAR2B, APOA2,
CD52, MIPEP, CEBPA, CDC7, KPNB1, SH3BGRL, XRCC5, EMX2, BACE2, LRRC17, FGFR4, EPN2, EPS8, MAFB, CHPT1, CIT, ACTN2, ADH5, LRIG1, UBE2G2, CPVL, ZSCAN31, GREB1, APOLD1, WNT5A,
NOTCH2NLA, GPC3, DLD, CRKL, TIAM1, MECOM, MYBPC1, DIRAS3, TNNC2, ZBTB16, CAPZA1, P3H2, CCNE2, FCER1A, PEX11A, BRD3OS, BMPR1A, BST2, YBX3, LAPTM4B, VTI1B, ZBTB35, PLAT, IMPA2, OGN,
NAV3, MET, ITM2A, AFP, SLC35F2, TNNT1, ATAD2, SEMA3C, TSEN2, MMP13, PHTF2, EMP2, BNC2, FBXO34, DNM1L, IL7R, MSLN, UBR7, SLIT2, ASRGL1, HLF, RAD54B, MPZL2, APLP2, SLC38A1,
OSMR, PSPH, S100A2, C7, M6PR, TSPYL5, SC5D, EFHC2, PPP1R3C, CLEC2B, IFT57, TPSB2, CDC25A, HNMT, CLEC11A, ZBTB18, CKAP4, PTGIS, JADE3, KCTD12, HELLS, FZD6, CNOT7, UBE2E3, NUBPL,
COL5A1, GLTP, MRPS35, MLF1, CMTM6, TMEM38B, SCGB1A1, TNFRSF11B, EPHX1, SPA17, NINJ2, NUP85, SFTPC, RPS25, TRIM68, RPP30, HOXA5, DPYS, PTPN3, CRK, PID1, ACAD8, ZFPM2

Down-regulated or lower (246):
ABCA2 ABLIM1 ACKR3 ACTA2 ADA ADA2 ADAM10 ADAMDEC1 ADGRG6 ADIRF ADM AGR2 AGTR1 AIM2 AMIGO2 ANXA1 ANXA3 ARPP19 ATP8A1 AVPI1 AZGP1 BAG3 BASP1 BAZ2B BCL3
C1QA C1QB CALB1 CAMK2N1 CANT1 CBLB CCL4 CCL8 CCR1 CD14 CD38 CD72 CD8A CDC20 CDH17 CDH19 CDK5RAP3 CDKN1A CEACAM1 CEACAM5 CEACAM6 CFD CHD9 CHGB CHIC2
CHRDL1 CHST15 CIDEC CLIC4 CLTB COMMD3 CREB3L2 CSRP1 CST7 CTNND1 CTSZ CXCL1 CXCL11 CXCL13 CXCL5 CYB561 CYP1A1 CYP26B1 CYP27B1 DCTN3 DDIT3 DDIT4 DGAT1 DHRS9 DNAJC12
DNAJC6 DSTN DUSP5 EFHD1 EIF2AK3 ELMO1 EPS8L2 ETHE1 ETS1 FBXO2 FCGR3B FEZ1 FGFBP1 FKBP11 FKBP1B FNDC3B FXYD3 GALC GCNT3 GJA1 GNLY GOLGA4 GPATCH8 GPM6B GPRC5A
GPX3 GRIA2 GRK5 GZMB HACD2 HBB HBD HLA-DQA1 HMOX1 HSPA6 HTATIP2 IER5 IFI27 IFITM1 IKZF1 IL33R INA INSM1 IRF4 ISG20 ITGA3 ITGB4 ITPR3 ITPRID2 JMJD6
KIAA0040 KLRK1 KRT14 KRT18 KRT19 KRT7 KRT81 LAMC2 LCK LPAR6 LPIN1 LRRN3 MAB21L2 MAN1A1 MAP7 MAPKAPK2 MINK1 MISP MMP12 MRPS16 MT1F MT1G MT1H MT1X MT2A
MYCN MYO15B MYO1E MYO5C NAB1 NDRG1 NEBL NEDD9 NOTCH1 NR3C1 NRCAM NTS OPTN P4HTM PCDH9 PCNA PCP4 PDE4B PFKFB3 PHLDA1 PJA2 PLOD2 POLR2I POU2AF1 PPFIA1
PRPH PSMD2 PTPRN2 QDPR QKI RAB8A RABAC1 RALGDS RARRES1 RHOB RND3 RPS6KA1 RTN1 S100A14 S100A8 S100P SCD SDC3 SEC14L1 SEMA3B SERPINA3 SERPINB1 SERPING1 SH3BP4 SH3YL1
SIK1 SKP1 SLAMF7 SLC2A5 SLC39A6 SLC6A14 SLC7A7 SORBS1 SPINT2 SPOCK2 SST ST3GAL5 STMN2 STX1A SYNGR3 SYT1 TAGLN3 TAX1BP3 TBCB TENT5A TFF1 TFF3 TLE4 TLR4 TM4SF20
TNFRSF17 TNS3 TPD52 TPD52L1 TPM2 TRAF4 TRH TSKU TSPAN13 UNC13B VAMP8 VPS28 VPS4B VPS72 VSIG4 VSNL1 WIPI1 XBP1 YIF1A ZBED2 ZC3H12A

Gene set: Terazosin
